Set: CPC006 HA1E 6H-rho kinase inhibitor iii [rockout]-10.0
Species: Homo sapiens
Database: Enrichr library LINCS L1000 Chem Pert
Set type: genes differentially expressed after treatment with a drug or compound
Resource: https://clue.io/

Up-regulated or higher (32):
MRPL24, LARP1, AFF1, ANAPC5, LINC00115, BBS10, CD33, KIR3DL1, BCL6, RAP2A, PVR, ENTREP3, ADCY9, ALOX5AP, ADH5, ERG28, PVALB, CRYGC, NCAPD2, NR2E3, CEND1, PTPRF, KAZALD1, PRDM16, CRYGB,
TRIM13, WASHC3, PMVK, HNRNPF, LILRB3, GFAP, GRIK1

Down-regulated or lower (44):
BTD CYLD AKR1B1 AIMP2 ASCC3 TCF3 FAM149B1 CARMIL1 ABHD5 GYS1 HEMK1 PPP1R14B ARHGAP35 AAGAB ARHGAP33 RAB11B YJU2 SYK ACOX1 TLK1 ANKRA2 ANGPT2 CCDC25 SFN HOMER2
EIF4E2 KCTD5 ATP6V0E2 AICDA AMDHD2 LYRM1 ARID1A DEPDC5 FAM107A PSMD9 BBS4 KLK10 EN1 ATXN10 FMO2 PTK2B CEP97 IFT122 ATXN2L
